Organism: Homo sapiens
Source: Harmonizome dataset LINCS L1000 CMAP Chemical Perturbation Consensus Signatures
Set type: small molecule perturbation
Association: gene-small molecule associations by differential expression of gene following small molecule perturbation
Measurement: gene expression by L1000 assay

Increased expression (320):
TBP, POPDC3, TCFL5, IFNAR1, BPHL, STAT1, NRN1, HTN1, GRK4, GNMT, SLC2A10, NPPA, SKIL, PAFAH2, CUL9, SIGLEC15, FSD1, YIPF3, IRGQ, GOLGA2P5, PORCN, TSPAN15, OSBPL3, ALKBH4, SKAP1,
CEP68, PRLH, PECR, MAP1B, RIN3, APBB3, MTOR, PLEKHM2, LSG1, RRP8, FAM107A, KDM5B, POLR1C, DHRS7B, P4HTM, NUP62CL, GK3, ABCC5, RNPEPL1, RDH5, SMUG1, RUNX3, KCNMB1, KIR3DL1, ACADSB,
HAT1, BMAL1, FECH, TARBP1, PFN1, PRDM13, ZDHHC14, ALDOC, CD300C, MEA1, ELL2, AUP1, LTB, SMARCAL1, MARCHF2, LYZL6, WBP4, IRF9, EMP1, FAM90A1, FOXH1, USP7, DFFB, PPT2, CDC5L,
MMUT, ZAP70, EYA2, RNF44, LBH, SLC66A2, DDX6, TNFSF18, TWNK, DUSP2, CEND1, CAMTA1, STEAP1, FAM234B, PAN2, PPARGC1A, MTRF1, SCN1B, PGBD5, SMAD9, BLM, FSCN1, CPAP, HSD17B4, ACTR5,
ZC3H3, KLRG1, PINK1, EMILIN2, HHAT, UTP3, MCM3AP, RUSF1, DOCK5, CYP2R1, ZNF280B, RHOBTB1, PACSIN3, RNF121, BCCIP, PRKX, PPIC, WDR55, ADGRE2, TPBG, MAML1, HACD1, YIF1B, ABCG1, KITLG,
ACOX3, GJC1, ITGAL, OLFM1, HSPB6, PEX1, PDK1, SMS, NALF1, FHIT, SH3TC1, TEX13B, DSTYK, STC2, SEPTIN6, NT5DC3, RTL8A, NXPH3, AKAP12, GJB1, HK2, NCBP2, FBXL18, BCAS3, ADH5,
MAL, TSR2, ZCCHC2, SBF1, HBD, ACTL8, SDC3, FAM163A, NDRG3, PLEKHB1, ZSWIM1, SEMA4D, NAGK, PLPP1, ASTN2, CHRNB2, TIMCC, AGFG2, PGM3, TNFSF12, RECQL4, ELP6, UST, PROZ, NTRK2,
ACKR1, NUCB2, IGFLR1, KDM3A, G3BP1, LST1, DCAF7, ASAP2, HECW1, DHRS7, PMVK, EPHA1, ZNF266, CD6, UNC119, NELFA, ZSCAN32, SS18L1, EFCAB11, ZHX3, C2CD5, ETS1, CELF3, MTX2, TBC1D30,
CST2, KDM4B, ARID3B, PPP6R1, CD44, FBLN5, CITED1, RGP1, FGF5, BMERB1, KDM6B, GRAP2, STC1, CHST10, RASL10A, SERPINA5, FBXO42, TICAM1, SAFB2, DAAM2, ZNF3, ABCC1, CXCL3, SIRPG, PEX7,
EML1, BAIAP3, PRAF2, TSHZ2, GRK6, RNF10, B4GALT1, SPOCK1, TFR2, ADAMTS2, HOMER1, KCNAB2, PAPOLG, SSB, NR2F1, PAMR1, RFX5, ANKS1A, TBC1D8, FBXL7, RORB, GID4, GTF2H5, DNPH1, EHD3,
FBXO21, ACTMAP, METAP1, CPB1, NUDT7, RAP1GDS1, FGF1, PIP5K1C, MRNIP, DST, FEM1B, GNG13, HSPA2, ARID5A, JARID2, SYCP2, RIC8B, SSTR2, LMBR1L, LYPLA1, ABCC8, ZNF771, ATF6, AIF1, SLC29A1,
PANK4, ASB1, ABLIM3, MXRA5, AZGP1P1, CTNND2, FYN, SLC12A9, DENND1C, SERINC5, IQGAP2, GKN1, NSMCE4A, TERF1, ULK2, PLA2G7, DDX11, CYP2A13, RPL39, GREM2, NAGA, SUPT3H, MAPKAPK5, AACS, PDE5A,
OCRL, ZC3H15, CTTN, PRRG2, DGKA, TAS2R8, LRRC8E, TUBA1B, REPS2, ST3GAL1, TBC1D17, SPRED2, CALML3, CYFIP2, ALG3, PTP4A2, SEMA6C, CXCR3, ENO3, BBS4

Decreased expression (368):
TYMS, TMPRSS15, PNMT, ENPEP, PLCB3, RBM23, CYP2W1, RABL6, SOX2, DUX4L8, ENTPD2, HSD17B11, VPS35, NR1I2, APOBEC3F, NR3C1, AMHR2, APBB2, ZNF155, MC3R, MAB21L4, APOL5, TOR1A, TAAR5, MAGEC2,
B2M, NDUFC1, DUSP22, PPP1R13B, FAF1, GUCY2C, ODAD2, CBARP, SLC37A4, USP49, ZNF606, MATK, TUBA8, TAS2R9, CRB1, SEMA6D, PDE1C, SPART, CACFD1, ELP1, KLHL28, SLC5A6, ALPI, MAF, EFNB1,
ATXN8OS, THRA, ABHD4, SPAM1, DGKB, RPP38, STUB1, NPBWR2, TCTN1, DSPP, POM121L2, LAMP5, AKT1, VLDLR, ZNF550, CNGB1, POLA2, EGFR, SSTR5, HEXA, P4HA2, SEMA6B, ASF1B, EDN2, NCAPG2,
RARS2, KRT9, POLR2C, ACSL5, BAD, KMO, SPINT2, PDE10A, KIF25, CRIP2, CDHR2, IQSEC3, ZCCHC4, OR7A17, ADGRG6, MYO1A, RPS14, CHCHD3, SLC35A3, RPL28, DDB1, EPO, CAPN1, SLITRK2, TRMT112,
TUT1, VPS13A, XRCC3, SSPN, FLRT3, PAXIP1, KBTBD11, ARHGEF9, PCDHGA1, BCL7B, STARD13, KCNF1, SCGN, TAAR2, CEP170B, RRH, PLCD1, TEX15, ATP8B2, URM1, XPC, CC2D2B, SAC3D1, MATN1, CEP295,
CD74, ALCAM, PCDHB3, PSMB8, POLH, DLAT, GNPAT, GHRH, DCAF4, OTUB1, GOLGA8H, TP53TG5, PRY, FOS, ZFR, NFRKB, PCDHB13, INAVA, UBE2A, QPRT, NR1H4, GPR6, DLK2, MYH7B, CFLAR,
HDAC11, IL7, ZNF85, ARL2BP, CDKN1B, PLSCR4, EDF1, FLT4, SERPINB10, ADGRF5, ARF1, EIF4EBP1, STMN3, MC5R, TBX10, PGAM1, PIK3CG, MLLT10, USH1C, NSD3, COX4I1, CCL15, NR0B1, BMP5, KLHL36,
SMARCA4, TFG, SIRPB1, KLF3-AS1, BRWD1, HNF1B, RPL13, ATP10B, DTX4, GPATCH8, HCLS1, ABI3BP, TOGARAM1, RAB11FIP1, LARP4B, BNIP2, RASA1, CYSLTR1, NKX6-1, GNL1, SLC16A8, MTNR1A, AFG3L2, SDC1, RBM26,
ZNF257, RPL7, TONSL, TNFSF9, SHBG, DPF3, GPR3, MXD1, TBC1D10B, HTR2C, PCDHB11, CHPF2, MTMR11, CYP4F2, IL17A, CRYBB2, ANKRD6, PABPC1, IL22RA1, LILRA3, CCL25, PARP3, BBS1, OR2W1, ZFPL1,
OR10H1, KRT16, CKAP4, CDKN2B, PCDHB12, IFNA17, SLC52A1, MROH9, TRIM25, TPI1, KPNA1, ROR1, ATP6V0D1, GPA33, PRMT5, CDK18, ZNF816, EIF3L, RGSL1, HTR1E, H2BC11, CLASP2, LPIN2, DRD1, HLA-G,
DNAJA4, TRO, SLC22A6, SLC6A4, ATG2A, TDRD1, MAGEA8, PIGT, JAKMIP2, ZNF365, COQ4, DECR2, PREPL, ZNF274, ZNF44, SPAG8, ZNF133, IGHMBP2, ABCC9, IMPA2, OTOR, PDYN, LRRC17, PRPSAP2, SMARCD3,
CARMIL1, TOMM34, KCNG2, P3H2, UBA5, BRD7, SIGLEC5, STOML2, EXD3, RPL7A, PLEKHM1, FILIP1L, CNTLN, MPST, CYP3A5, SFTPC, ZFP37, CDC42EP2, LMO2, EPHX1, UBTD1, MAGEC1, KARS1, IMPG1, PADI4,
DECR1, HS3ST3B1, ZSCAN31, SSUH2, HINFP, KCNA10, MMP16, EPHB3, PNLIPRP2, FIBP, IL15, CRAT, PLAU, PAQR4, PCDHB6, ZNF667, ASCC1, GTF3C5, BAZ1A, PRKAG2, EXT1, TST, NABP1, S1PR2, CHEK1,
CRACDL, CIAO2B, LPCAT1, DISC1, STAT3, ZCCHC24, GLP1R, DCAKD, HDAC6, PHLPP2, ACE2, CIZ1, SLC7A9, ZFPM2, GSC2, HLA-DRB1, PRKCSH, ANXA13, SI, MSLN, OPN1SW, PPME1, EYA3, B4GAT1, PATZ1,
SOS1, CCNT1, TRPV2, UPK3B, CIB2, PIP5K1B, GRTP1, THTPA, XYLB, CDC20, ALDH9A1, DNAJC13, MASP1, RPS8, ODC1, KHSRP, TM9SF2, PLEKHG3

Gene list: plicamycin
